MRS-1220
Homo sapiens, Enrichr library LINCS L1000 Chem Pert Consensus Sigs

Set type: genes differentially expressed after treatment with a drug or compound
Resource: https://maayanlab.cloud/sigcom-lincs/#/Download

Up-regulated or higher (249):
ABCG2, ABHD4, ADM, ADORA2B, ADRM1, AKAP12, AKR1B1, AKR1B10, AKR1C1, AKR1C2, AKR1C3, ALDH3A1, APOD, AQP3, ATP6V0B, BAG2, BAG3, BGN, BLMH, BMP6, CA12, CALML3, CALML5, CBR3, CCL19,
CCND3, CD55, CD9, CEMIP, CGRRF1, CH25H, CHORDC1, CLDND1, CLEC2B, CLU, COL6A1, COL6A2, CPT1A, CRIP1, CRISPLD2, CTSL, CXCL14, CXCL8, CYP1A1, CYP1B1, DKK1, DLC1, DLK1, DLX2, DNAJB1,
DNAJB9, DUSP5, DUSP6, EAPP, EDNRB, EGR3, EIF5, ELK3, ELOVL1, EVI2A, FABP5, FBLN2, FGFR1, FMO1, FOSL1, FTH1, FUT8, FZD10, G6PD, GABPB1, GALNT6, GCLM, GDF3, GEM, GFPT2,
GLRX, GLTP, GPER1, GPX2, GPX7, GRWD1, GSTO1, GULP1, HBB, HBEGF, HCLS1, HMOX1, HOPX, HOXA5, HSPA1A, HSPA5, HSPA6, HSPA8, HSPB8, HSPE1, HSPH1, HTATIP2, ICAM2, IDE, IER3,
IFNGR1, IGFBP4, IL4R, IL6, IMPA2, INPP1, ISG20, JAM3, JMJD6, KCTD9, LAMA3, LAMA4, LIF, LPAR1, LPXN, LRP4, LRP8, LTF, LY6D, LYPD3, MAFB, MAFG, MAPRE2, MCL1, ME1,
MLLT11, MMP1, MMP3, MOXD1, MT1E, MT1F, MT1G, MT1H, MT1HL1, MT1M, MT1X, MT2A, MUC2, MYBPC1, NAMPT, NAV3, NEBL, NID1, NKX3-1, NPC1, NPTX1, NPTX2, NQO1, NQO2, NRIP3,
PAFAH1B1, PDGFA, PDLIM4, PELO, PERP, PGD, PGF, PHLDA1, PIP, PIR, PKIA, PLAC8, PLIN2, PLLP, PLPP3, POGLUT2, POLE2, POLR3G, POPDC3, PPIF, PPP1R15A, PRDX1, PRKACB, PROCR, PRRX1,
PSAP, PSMA1, PSMA3, PSMC6, PSMD11, PTHLH, PTPRZ1, PTX3, RAP1GAP, RGCC, RHOB, RPA2, RPS4Y1, S100B, SELENOT, SEMA4C, SERPINB2, SERPINH1, SFN, SH3BGRL3, SLC20A1, SLC25A6, SLC26A3, SLC2A1, SLC2A3,
SLC7A11, SLCO4A1, SLIT2, SNX7, SOWAHC, SPOCK1, SPP1, SPRY2, SPTSSA, SQOR, SQSTM1, SRGN, SRPX, SRPX2, STIMATE, STK17A, SYNM, TAC1, TALDO1, TBX3, TFAP2C, TGIF1, TIMP4, TIPARP, TLK2,
TMEM176B, TMEM38B, TNC, TNFRSF21, TRIB1, TRPA1, TSPAN7, TUBB2A, TUBB2B, TUBB4B, TXN, TXNDC9, TXNL1, TXNRD1, UBB, UCHL1, UPP1, WTAP, WWTR1, ZCCHC24, ZEB1, ZHX2, ZNF423, ZNF586

Down-regulated or lower (249):
ABAT, ACLY, ACOX2, ACTN1, ADGRE2, ADGRE5, AGAP1, AGR2, AHR, AIFM1, AKR7A2, ALCAM, ALDOB, ALOX5, ANXA3, APOA1, APOC3, ASNS, BASP1, BHLHE40, BLNK, BMI1, C1RL, C5, CA9,
CACNA1D, CALML4, CARMIL1, CBR4, CBS, CCNB2, CCND2, CCNG1, CCNG2, CCNL2, CD34, CD74, CETN2, CFB, CHAC1, CHD4, CLEC4A, CLIC4, CLK2, COG7, CP, CPM, CRISP3, CTSH, CXCL10,
CYP2C8, CYP2E1, DAPK1, DDIT4, DDX21, DDX60, DEPTOR, DHCR7, DHTKD1, DMXL2, DPM3, DTX4, EFHC1, EIF5A, ELF3, ENC1, ESR1, ESRP1, F13A1, F5, FGB, FGFR3, FILIP1L, FUBP1, GALNT3,
GALNT7, GATA6, GBP1, GC, GRB7, GRIA2, GSDMB, GUCY1A1, GUCY1B1, HDAC6, HLA-DQA1, HLA-DRA, HLA-DRB1, HLTF, HMGCS2, HOOK2, ICA1, ID4, IFI44L, IFIT1, IFITM1, IFITM3, INSM1, ISYNA1, JUP,
KDM5A, KIF20A, KLF5, KLK10, KMO, KRAS, KRT17, LEPR, LGR5, LIMCH1, LSS, LYN, MAF, MAGEA3, MAGEA6, MANSC1, MECOM, MEIS1, MET, MFAP5, MLXIP, MS4A4A, MSLN, MST1, MUC16,
MYB, MYO6, MYRF, NCAPD2, NCF2, NDUFA7, NDUFAF3, NEK2, NELL2, NFIL3, NISCH, NME4, NMU, NPIPB3, NPR3, NR2F2, NUPR1, NYNRIN, OBSL1, OPTN, ORAI3, PAK1, PAN2, PBLD, PDE4DIP,
PDGFC, PDXDC1, PEBP1, PEG10, PER3, PHGDH, PHIP, PI4KA, PIGB, PILRB, PITX1, PKP2, PKP4, PLXNB1, PLXNB2, PNISR, PPM1H, PRAME, PRSS21, PTP4A3, PXMP2, PYCR1, QPRT, RASA4, RBM47,
RBP4, REC8, REG1A, REG3A, RERE, RGL2, RHOBTB3, RNASE6, RRAS, S100A8, SCAND1, SCD, SCEL, SDC2, SEMA3C, SERPING1, SH3BGRL, SHMT2, SHTN1, SLAMF7, SLC24A3, SLC35E2B, SLC37A4, SLC4A4, SLPI,
SMARCA1, SORT1, SOX11, SOX4, SOX9, SPG11, SPINK1, SPINK2, SPINT2, SPRY1, SQLE, SSBP2, SSR4, SST, STK26, STK38L, SULT1C2, SYT1, TENT5A, TESC, TFRC, THBS3, TJP3, TLE4, TM4SF4,
TMC5, TMEM120B, TNFSF10, TNNT1, TOX3, TPM1, TPM2, TRIM44, TRPM4, TRPS1, TSPAN12, TSPAN13, TSPAN4, TSPAN8, TTC13, TTC3, TUBA1A, UPK3B, VNN1, VTCN1, WDR6, ZNF467, ZNF692, ZNF83
